CPC009 HCC515 6H-BRD-K04676863-10.0
Homo sapiens, Enrichr library LINCS L1000 Chem Pert

Set type: genes differentially expressed after treatment with a drug or compound
Resource: https://clue.io/

Up-regulated or higher (51):
- ATF4 (activating transcription factor 4)
- ZNF83 (zinc finger protein 83)
- ZNF821 (zinc finger protein 821)
- TIMELESS (timeless circadian regulator)
- ARFRP1 (ARF related protein 1)
- HSPH1 (heat shock protein family H (Hsp110) member 1)
- GPRC5C (G protein-coupled receptor class C group 5 member C)
- ALX3 (ALX homeobox 3)
- NUFIP1 (nuclear FMR1 interacting protein 1)
- ZNF862 (zinc finger protein 862)
- CISH (cytokine inducible SH2 containing protein)
- NOP14-AS1 (NOP14 antisense RNA 1)
- IL13RA1 (interleukin 13 receptor subunit alpha 1)
- AICDA (activation induced cytidine deaminase)
- ADH7 (alcohol dehydrogenase 7 (class IV), mu or sigma polypeptide)
- ASGR2 (asialoglycoprotein receptor 2)
- ATP6V0C (ATPase H+ transporting V0 subunit c)
- REX1BD (required for excision 1-B domain containing)
- DDX17 (DEAD-box helicase 17)
- BCL7A (BAF chromatin remodeling complex subunit BCL7A)
- ATP5PO (ATP synthase peripheral stalk subunit OSCP)
- GABRP (gamma-aminobutyric acid type A receptor subunit pi)
- FOXJ3 (forkhead box J3)
- BAHD1 (bromo adjacent homology domain containing 1)
- AP3D1 (adaptor related protein complex 3 subunit delta 1)
- CEP97 (centrosomal protein 97)
- CCNF (cyclin F)
- CHN2 (chimerin 2)
- CCR2 (C-C motif chemokine receptor 2)
- SEC22B (SEC22 homolog B, vesicle trafficking protein)
- APOL5 (apolipoprotein L5)
- APOC1 (apolipoprotein C1)
- EIF3M (eukaryotic translation initiation factor 3 subunit M)
- CYP2A7 (cytochrome P450 family 2 subfamily A member 7)
- KLF9 (KLF transcription factor 9)
- FPGS (folylpolyglutamate synthase)
- HMGN2 (high mobility group nucleosomal binding domain 2)
- PIK3R3 (phosphoinositide-3-kinase regulatory subunit 3)
- AASS (aminoadipate-semialdehyde synthase)
- AGXT (alanine--glyoxylate aminotransferase)
- ARHGAP35 (Rho GTPase activating protein 35)
- ACVR1 (activin A receptor type 1)
- BRCA2 (BRCA2 DNA repair associated)
- APOC4 (apolipoprotein C4)
- OLFML2B (olfactomedin like 2B)
- CEBPE (CCAAT enhancer binding protein epsilon)
- ALG12 (ALG12 alpha-1,6-mannosyltransferase)
- NOAZFP (nucleolar atypical zinc finger)
- LDB3 (LIM domain binding 3)
- WASHC3 (WASH complex subunit 3)
- ETV5 (ETS variant transcription factor 5)

Down-regulated or lower (58):
- ADGRE5 (adhesion G protein-coupled receptor E5)
- ADM2 (adrenomedullin 2)
- AKAP13 (A-kinase anchoring protein 13)
- ALDOA (aldolase, fructose-bisphosphate A)
- ANK1 (ankyrin 1)
- APEH (acylaminoacyl-peptide hydrolase)
- ARID4B (AT-rich interaction domain 4B)
- ARPC2 (actin related protein 2/3 complex subunit 2)
- ARSD (arylsulfatase D)
- ASB8 (ankyrin repeat and SOCS box containing 8)
- ATG9A (autophagy related 9A)
- ATP2B2 (ATPase plasma membrane Ca2+ transporting 2)
- ATP6V0A2 (ATPase H+ transporting V0 subunit a2)
- BDH2 (3-hydroxybutyrate dehydrogenase 2)
- CACYBP (calcyclin binding protein)
- CALU (calumenin)
- CAT (catalase)
- CCDC106 (coiled-coil domain containing 106)
- CLEC1B (C-type lectin domain family 1 member B)
- CMAS (cytidine monophosphate N-acetylneuraminic acid synthetase)
- CMPK1 (cytidine/uridine monophosphate kinase 1)
- CORO1A (coronin 1A)
- CPNE3 (copine 3)
- CREB3L1 (cAMP responsive element binding protein 3 like 1)
- CTNNAL1 (catenin alpha like 1)
- DDB1 (damage specific DNA binding protein 1)
- DTNA (dystrobrevin alpha)
- EAF2 (ELL associated factor 2)
- EDA2R (ectodysplasin A2 receptor)
- EDEM3 (ER degradation enhancing alpha-mannosidase like protein 3)
- FBXO24 (F-box protein 24)
- FKBP1A (FKBP prolyl isomerase 1A)
- GAPDH (glyceraldehyde-3-phosphate dehydrogenase)
- GAR1 (GAR1 ribonucleoprotein)
- GOSR1 (golgi SNAP receptor complex member 1)
- HAVCR1 (hepatitis A virus cellular receptor 1)
- HMOX1 (heme oxygenase 1)
- HUNK (hormonally up-regulated Neu-associated kinase)
- HUS1 (HUS1 checkpoint clamp component)
- IGF2BP2 (insulin like growth factor 2 mRNA binding protein 2)
- IQSEC3 (IQ motif and Sec7 domain ArfGEF 3)
- ITGA4 (integrin subunit alpha 4)
- KAT8 (lysine acetyltransferase 8)
- KIR3DL1 (killer cell immunoglobulin like receptor, three Ig domains and long cytoplasmic tail 1)
- MOG (myelin oligodendrocyte glycoprotein)
- NPEPL1 (aminopeptidase like 1)
- OR10J1 (olfactory receptor family 10 subfamily J member 1)
- P2RY13 (purinergic receptor P2Y13)
- PCLAF (PCNA clamp associated factor)
- PKLR (pyruvate kinase L/R)
- PLXND1 (plexin D1)
- REEP4 (receptor accessory protein 4)
- SCP2 (sterol carrier protein 2)
- SOX11 (SRY-box transcription factor 11)
- TBC1D1 (TBC1 domain family member 1)
- TRAPPC3 (trafficking protein particle complex subunit 3)
- WNT7A (Wnt family member 7A)
- WSB2 (WD repeat and SOCS box containing 2)
